# Gene Expression Analysis Dengue-Infected GSE110512 1

Organism: Homo sapiens
Source: Enrichr library RNAseq Automatic GEO Signatures Human
Set type: genes differentially expressed between conditions of a GEO RNA-seq study

Up-regulated or higher (250):
LARP1B, GMPPA, LYSMD3, SLC1A4, MXD1, INHBE, SEC11C, AREG, MST1, ZFAND1, SRP72, NFIL3, FKBP14, PLPP5, SLC7A11, CRELD2, GADD45A, ASNSP1, SLC67A2, CDKN2B, EIF2AK3, ARFGEF2, MANF, FOXO3, EDEM1,
NAV2, TSPYL2, TUBE1, PPIB, PPP1R15A, USO1, NIBAN1, SEC23B, ATF3, HBP1, ARHGEF2, CLGN, TCIM, RNF41, BBC3, SLC30A7, FNDC3A, TULP3, ENPP1, BET1, UNC5B, EIF4EBP1, MAFF, HDAC9, GTPBP2,
SSR3, ZBTB8A, MGAT2, CELSR2, SETX, SLC3A2, ZNF841, SH2B3, GOLGB1, HSP90B1, PGM3, ERO1B, CEP57, HID1, KDM4A, OSBP, ATF2, SRP19, MCFD2, IFRD1, HYOU1, SLC7A5, PNPLA8, HAX1, TRAK2,
LARP6, MBNL2, GFPT1, JUN, MIA3, STC2, ACSL1, ADM2, SUCO, COPB1, ASNS, CDR2, SRPRA, TMEM263, ERN1, GPT2, CCNYL1, DNAJB9, ARL5B, CALR, ALG2, ERLEC1, GOLT1B, TNFAIP3, RWDD2A,
AAK1, EDEM2, IL6ST, GOLPH3L, JMY, SLC38A2, DUSP16, LZTFL1, SHMT2, DNAJC3, SLC9D1, SMOX, SNTB1, SEL1L, VEGFA, GOLGA4, KDM6B, RHOQ, CTH, SLC17A9, FLNC, TARS1, CPEB4, HM13, AJUBA,
NFXL1, MTHFD2, N4BP2, WARS1, SELENOK, MAGT1, ACSL3, ALPK2, SARS1, COPG1, CANX, MSTO1, DERL2, COG3, ATF4, TMED5, SYVN1, SLC22A15, PHLDA1, PSAT1, TMED2, COPA, XPOT, SRC, TMF1,
PREB, ANKRD11, PDIA6, ARMCX3, SDF2L1, PACS1, SERP1, GOLGA8A, ZFAND2A, SLC33A1, TTLL7, DNAJC10, PRRC1, HERPUD1, ALDH1L2, SPX, VLDLR, RPN1, H1-0, GARS1, CDK2AP2, MIDEAS, SRPRB, ZDBF2, NUCB2,
CARS1, SEC61A1, CBX4, AARS1, DUSP1, SLC35B1, TRAM1, PCK2, MARS1, CEBPB, IBTK, FICD, PIGA, CEBPG, AKNA, TRIB3, CREB5, SLC7A1, ATG13, FKBP11, PSPH, TSC22D3, MAP1LC3B, PLEKHH2, PDIA4,
MYC, PHGDH, BLTP3A, BHLHE40, HSPA13, GRB10, GCC1, DNAJB11, CDC6, PARM1, ERP44, CEP120, UFM1, SLC6A9, RUSC2, GORASP2, DDIT3, TMEM39A, CNOT10, SESN2, MIA2, CCDC163, PNRC1, SSR1, DDIT4,
MTDH, GOLGA5, TMED7, CCDC174, GDF15, TMEM41B, TMC7, SEC63, SH3BP2, NUAK2, UAP1, AZI2, MIS12, HSPA5, GMPPB, SELENOS, TES, SERPINE1, KLHDC7B, SEC24D, SARAF, STX5, SLC10A7, ARFGAP3, TNFRSF10B

Down-regulated or lower (250):
PKM, SPAG5, POLR3H, TBC1D2B, FSCN1, LMNB2, MYD88, SKP2, CHST3, NACC2, UHRF1, SRSF2, BICD2, ELOVL6, BCORL1, RBM12, MTHFD1, VDAC3, TIMP2, SH3PXD2B, E2F2, GLUL, NCS1, FABP5P7, SACS,
RCC1, MCM7, IGDCC3, GLYCTK, F2R, CNNM1, CDC25A, TK1, PCYOX1, NCAPH, MKI67, ALDH3A2, NCAPD3, C2orf72, MAP1A, AP3M2, CAVIN1, CD24, XXYLT1, VOPP1, E2F1, CDC42EP4, TMEM64, NECTIN1, SGK1,
HS6ST1, NOL4L, PFKFB3, DBI, SEMA6A, PDCD11, DGCR8, DNAJC9, BMAL2, GEMIN5, DDX23, ARHGDIA, GINS1, MRPS6, TTLL12, FAM111B, CLUH, ERLIN1, TUBB, WDHD1, TUBA1C, ATP10D, NSMF, MARCKSL1, GXYLT1,
CPOX, GINS2, LETM1, AHNAK, TUBB4B, FAM13A, AKAP12, COL26A1, KANK2, PPIF, FABP5, URB2, CPB2, AK4, GALNT1, NREP, UNG, TPI1, DHFR, VASN, PEG10, TRIM14, ZNF618, PRSS23, VSNL1,
MYORG, HSPE1, COCH, MCM5, KLB, CCDC86, EXTL3, SPC24, ACTG1, TOMM5, ELAC2, SYNM, MACIR, DGKK, FKBP5, TCF19, TACC3, ZWINT, CERK, PXMP4, NIN, SMO, CASP2, HNF4A, KLHL23,
ERCC6L, FKBP4, MGLL, ID2, UXS1, IFFO2, SLC5A3, HSPA8, TMEM109, C1orf115, MCM2, PCLAF, HELLS, ACTB, SLC40A1, DAG1, SACK1D, PASK, MCM10, GPR157, DNMT3B, NASP, TFDP1, EXOSC2, MSH6,
FGA, SLC6A6, POLQ, CDCA7, BRI3BP, CCR6, DNAJA1, COLGALT1, GDF11, EFHD2, LDHA, RBM38, MRTO4, LMNB1, CCNE1, MCM6, B4GAT1, ARRB1, PAXIP1, BIN1, KITLG, CHAF1A, TYMS, CNP, YWHAH,
PRXL2A, CSE1L, PGAM1, DTX4, ANKRD52, SRPK1, CACYBP, SPTLC3, NUP210, CTPS1, SLC19A1, KDM2B, JPT1, TGOLN2, CDT1, CLSPN, MAP2K3, MCM4, HMGN3, PCNA, ADGRA3, POLE, CA12, MMP15, ALDH1B1,
EHMT2, POLR1G, SAPCD2, DGAT2, PTGFRN, JADE2, PLAU, SLC35G1, RRM2, BCAM, SMAD6, CARHSP1, KCTD3, ASPNAT, MTARC1, SLC25A1, MYCN, RPS6KA1, AKAP1, STMN1, TOR4A, EBP, ZC3HAV1, HYAL2, PLCG1,
SLC5A6, MCM3, LIMD1, POLR3K, SDC1, MYBL2, DSCC1, DYNLL2, ICMT, TMEM97, CMTM4, SNTB2, GPAT4, NRP1, TBC1D9B, MGAT5, GEMIN4, RRS1, CORO1C, SLC19A3, NES, HSP90AA1, SLBP, DPYSL5, LUZP1

Study: GSE110512
